BRD-K52560704_methylstat_HA1E_24_h_3.33_um
Homo sapiens, Harmonizome dataset LINCS L1000 CMAP Signatures of Differentially Expressed Genes for Small Molecules

Set type: small molecule perturbation
Association: gene-small molecule associations by differential expression of gene following small molecule perturbation
Measurement: gene expression by L1000 assay

Increased expression (53):
1060P11.3, ALOX5, ANPEP, AQP3, AREG, AZGP1, BPIFA1, BTG1, CALM3, CCNA1, CD9, CHN1, CPA3, CYP1A1, DFFA, DNAJC12, DPYSL3, EPS8, FAM13A, FGFR1, FOXG1, FSCN1, GALNT6, HPRT1, IGHM,
IGL, IPO13, KCNMA1, KCTD12, MBNL2, MMP10, MSMB, MUC16, NKX3-1, PEG10, PLIN2, PLPP3, PTPRZ1, PXMP2, RCBTB2, RFNG, RGCC, SCGB1A1, SCGB2A2, SDC1, SLC2A5, SORL1, SPDEF, SPON2, TCF7L2,
TFAP2A, TM9SF3, YBX3

Decreased expression (24):
- ANXA3 (annexin A3)
- CCL2 (C-C motif chemokine ligand 2)
- CCND2 (cyclin D2)
- CD24 (CD24 molecule)
- CD47 (CD47 molecule)
- CPVL (carboxypeptidase vitellogenic like)
- DARS1 (aspartyl-tRNA synthetase 1)
- FAM162A (family with sequence similarity 162 member A)
- GRB14 (growth factor receptor bound protein 14)
- IFT57 (intraflagellar transport 57)
- IKZF1 (IKAROS family zinc finger 1)
- IL6 (interleukin 6)
- LCN2 (lipocalin 2)
- MGP (matrix Gla protein)
- MOK (MOK protein kinase)
- NRCAM (neuronal cell adhesion molecule)
- PIGB (phosphatidylinositol glycan anchor biosynthesis class B)
- QPCT (glutaminyl-peptide cyclotransferase)
- RFX5 (regulatory factor X5)
- RRM2 (ribonucleotide reductase regulatory subunit M2)
- SORBS3 (sorbin and SH3 domain containing 3)
- TBX2 (T-box transcription factor 2)
- TRIB3 (tribbles pseudokinase 3)
- YTHDF1 (YTH N6-methyladenosine RNA binding protein F1)
